Organism: Homo sapiens
Source: Harmonizome dataset Tahoe Therapeutics Tahoe 100M Perturbation Atlas
Set type: drug perturbation
Association: gene-drug perturbation associations by differential expression of gene following drug perturbation
Measurement: gene expression by RNA-seq

Increased expression (100):
- MYH9 (myosin heavy chain 9)
- EEF2 (eukaryotic translation elongation factor 2)
- SOD2 (superoxide dismutase 2)
- SPTBN1 (spectrin beta, non-erythrocytic 1)
- FNDC3B (fibronectin type III domain containing 3B)
- HNRNPA2B1 (heterogeneous nuclear ribonucleoprotein A2/B1)
- CSF1 (colony stimulating factor 1)
- HSP90AB1 (heat shock protein 90 alpha family class B member 1)
- RACK1 (receptor for activated C kinase 1)
- GLS2 (glutaminase 2)
- G0S2 (G0/G1 switch 2)
- TPM3 (tropomyosin 3)
- PABPC1 (poly(A) binding protein cytoplasmic 1)
- FAT1 (FAT atypical cadherin 1)
- FTH1 (ferritin heavy chain 1)
- SMAD3 (SMAD family member 3)
- VCAM1 (vascular cell adhesion molecule 1)
- PLK2 (polo like kinase 2)
- ZFAND3 (zinc finger AN1-type containing 3)
- CXCL8 (C-X-C motif chemokine ligand 8)
- FLNA (filamin A)
- CRIM1 (cysteine rich transmembrane BMP regulator 1)
- EXT1 (exostosin glycosyltransferase 1)
- TRIO (trio Rho guanine nucleotide exchange factor)
- PPP1R15B (protein phosphatase 1 regulatory subunit 15B)
- RPL3 (ribosomal protein L3)
- ARRDC3 (arrestin domain containing 3)
- UBA6 (ubiquitin like modifier activating enzyme 6)
- SPAG9 (sperm associated antigen 9)
- SF3B1 (splicing factor 3b subunit 1)
- CADM1 (cell adhesion molecule 1)
- WDR43 (WD repeat domain 43)
- SEPTIN9 (septin 9)
- ZCCHC7 (zinc finger CCHC-type containing 7)
- HUWE1 (HECT, UBA and WWE domain containing E3 ubiquitin protein ligase 1)
- ANKRD33B (ankyrin repeat domain 33B)
- HNRNPC (heterogeneous nuclear ribonucleoprotein C)
- NRP2 (neuropilin 2)
- MSN (moesin)
- PSME4 (proteasome activator subunit 4)
- PPP1R15A (protein phosphatase 1 regulatory subunit 15A)
- GOLGA4 (golgin A4)
- DDIT4 (DNA damage inducible transcript 4)
- ATP13A3 (ATPase 13A3)
- TFG (trafficking from ER to golgi regulator)
- COG5 (component of oligomeric golgi complex 5)
- KDM6A (lysine demethylase 6A)
- CTBP2 (C-terminal binding protein 2)
- CRY1 (cryptochrome circadian regulator 1)
- IGFN1 (immunoglobulin like and fibronectin type III domain containing 1)
- ADAM17 (ADAM metallopeptidase domain 17)
- KMT2C (lysine methyltransferase 2C)
- ABTB2 (ankyrin repeat and BTB domain containing 2)
- EIF4G1 (eukaryotic translation initiation factor 4 gamma 1)
- TNIP1 (TNFAIP3 interacting protein 1)
- ADAM10 (ADAM metallopeptidase domain 10)
- AKT3 (AKT serine/threonine kinase 3)
- EIF3H (eukaryotic translation initiation factor 3 subunit H)
- YWHAQ (tyrosine 3-monooxygenase/tryptophan 5-monooxygenase activation protein theta)
- DNAJB6 (DnaJ heat shock protein family (Hsp40) member B6)
- ARHGAP26 (Rho GTPase activating protein 26)
- PDLIM5 (PDZ and LIM domain 5)
- SHB (SH2 domain containing adaptor protein B)
- NCKAP1 (NCK associated protein 1)
- NUP58 (nucleoporin 58)
- TNFAIP2 (TNF alpha induced protein 2)
- WAC (WW domain containing adaptor with coiled-coil)
- IRS2 (insulin receptor substrate 2)
- CNOT1 (CCR4-NOT transcription complex subunit 1)
- ANKRD11 (ankyrin repeat domain 11)
- CCL2 (C-C motif chemokine ligand 2)
- COPA (coat protein complex I subunit alpha)
- SPTY2D1 (SPT2 chromatin protein domain containing 1)
- HIVEP2 (HIVEP zinc finger 2)
- VEGFA (vascular endothelial growth factor A)
- ADAM9 (ADAM metallopeptidase domain 9)
- DYRK1A (dual specificity tyrosine phosphorylation regulated kinase 1A)
- PTBP3 (polypyrimidine tract binding protein 3)
- RUNX1 (RUNX family transcription factor 1)
- HNRNPDL (heterogeneous nuclear ribonucleoprotein D like)
- PAX8 (paired box 8)
- UBQLN1 (ubiquilin 1)
- LAMC1 (laminin subunit gamma 1)
- PTK2 (protein tyrosine kinase 2)
- RAB18 (RAB18, member RAS oncogene family)
- UBR5 (ubiquitin protein ligase E3 component n-recognin 5)
- APLP2 (amyloid beta precursor like protein 2)
- DENND2B (DENN domain containing 2B)
- CHD1 (chromodomain helicase DNA binding protein 1)
- FAR1 (fatty acyl-CoA reductase 1)
- SLC7A5 (solute carrier family 7 member 5)
- CCNL1 (cyclin L1)
- FAM91A1 (family with sequence similarity 91 member A1)
- SND1 (staphylococcal nuclease and tudor domain containing 1)
- SET (SET nuclear proto-oncogene)
- EEF1A1 (eukaryotic translation elongation factor 1 alpha 1)
- ITGB1 (integrin subunit beta 1)
- TSC22D2 (TSC22 domain family member 2)
- CHST11 (carbohydrate sulfotransferase 11)
- KTN1 (kinectin 1)

Decreased expression (100):
VIM, FRMD4A, TMSB10, HLA-B, ASPH, GAPDH, HSP90B1, CP, SCD, MT2A, TPT1, FTL, NAMPT, RRBP1, SPARC, APOL1, HSPB1, CTSD, HSPA5, RPS24, CA12, HLA-C, CAVIN1, RPS6, RPL35A,
RPL28, IFIH1, IFI16, S100A6, KPNB1, RPLP2, ZMYND8, RPLP1, TANC2, RPL34, RAI14, RPL31, HLA-E, GCC2, CKAP4, LMNA, RPL38, EIF1, RTN4, ARL4C, TFPI2, CHCHD2, S100A10, TSHZ2, ANXA2,
RIGI, PTMA, IFITM3, RPS21, CLMP, ANXA4, PLIN2, HMGB1, ZC3HAV1, ARPC2, IMMP2L, GNAS, RPL7A, ACTG1, ZBTB20, CD82, TM4SF1, LITAF, ACSL4, RPL37A, CD44, NUCKS1, MT1X, RPS27A, PXDN,
ARL6IP1, FKBP5, MMP7, TMED9, RPS19, MTDH, IFIT3, PARP14, BNC2, AHNAK, TFPI, SEMA4B, RPL12, S100A11, EHBP1, TPM1, RPS8, TMEM263, P4HA2, EIF5B, IGFBP3, ARF1, RPLP0, DIAPH2, TSC22D3

Set: Citalopram (hydrobromide)_A498
Citalopram (hydrobromide) perturbation in A498 cell line (Tahoe Therapeutics)
